Silenced gene: HNF4G
Species: Homo sapiens
Database: CM4AI KOLF21J CRISPRi Gene Perturbation Atlas, Harmonizome

Up-regulated genes (275):
ALDH1A1, LRIT3, PATE3, PLAAT2, TMIGD2, NAPSA, SH2B1, TNS4, VPS4B, TTLL8, PCARE, MDM2, RBM14, PRICKLE4, GREM1, MEI1, G6PC1, SPDYE6, ELOVL3, EBF4, TINF2, VASH2, AGAP2, MIA, NT5DC4,
TRHR, CCR3, C2orf66, TMEM176A, VAV1, RNASEL, ACSF2, PRPH, CCNI2, GP2, COL4A2, FOXP3, ASZ1, ASB10, PAGE2B, NNMT, ARR3, HNRNPUL1, TDRD6, AGBL2, TRIM7, ATP8B1, DLK1, C1QL3, MAGIX,
CTXND2, CD80, ASB4, DNTT, SPI1, TNF, ATP13A5, ALG9, TARS3, PLXNC1, SLC2A7, CYP26C1, UBAP2, HRG, PDYN, CSRP3, CAMK2B, KLHL41, NXF3, TACR2, KLHL33, IGBP1, DBR1, ATP10D, AMPD3,
DMRTC1, RNASE6, IDI2, VAX2, SEMG1, PRELP, ASB5, PRR35, UTS2R, IER5, SLC25A20, VN1R2, SIGMAR1, RBAK, PPP1R27, COLQ, DAO, IGFBP1, LRRC32, AQP6, CLCF1, IFNAR1, ARRDC3, DNAH3, CCKBR,
IL9R, FHOD3, OR2AJ1, TRPC5OS, SEPTIN12, NPIPB9, SMIM22, CMBL, MUC1, SLC10A5, LOC124906010, MEP1B, OTUD6A, MARCOL, PIWIL2, CABP5, POLD1, CLEC14A, APOBEC1, PCDH8, TSR1, CPLX4, PRSS55, GPR55, COL20A1,
RABGEF1, PRR20G, NR5A1, GAB4, PPP1R12C, DNAJC5B, BPNT1, ALDOB, MAGEB1, BCL2L15, H3C10, ZNF677, NBPF9, ITGAL, HLA-B, PARP10, C1orf162, PRTN3, GOLGA6L10, TCEANC2, CIMIP3, ARL6IP1, C11orf42, CTXND1, TBCA,
MYF5, PARP16, ETHE1, RLN2, STMN4, ADORA1, LAIR1, RAX, TMEM238L, COX6A2, PVRIG, GGN, EIF2AK4, TMPRSS4, TRAPPC3L, SPINK4, C4orf17, PTPN20, STMND1, ZNF76, GLYATL1B, PNMA5, GSTT4, PDILT, DPP10,
XKR3, FCN3, NT5C1A, AGXT2, GABRR2, PRSS54, C11orf96, LAMP5, C9, NLRC4, ADAD2, GSC2, TOR2A, PSMA3, ABT1, SQOR, MGAT4D, PLSCR3, ADGRV1, CHRNA6, TREH, CES4A, SLC22A24, CSF2RA, SPDYC,
DNAJC1, GALNT5, SMG7, CFAP144, LRRC73, ACP4, GGT5, CTTNBP2, ZC4H2, PTTG2, GJB1, OR13A1, CLDN2, KIF12, DUSP13B, PLCXD3, TCAF2, CCL25, SLC7A7, CIMAP1B, C1orf146, TBR1, MYOM2, CCDC42, CRH,
KRT83, RLN3, CITED4, CCL24, SOX1, ARMCX5-GPRASP2, PSG9, OXT, ACOT13, ANGPTL6, GPRC5D, XPO4, TGM6, CD19, SLC7A8, PSME2, LTB4R2, SMIM23, STING1, IMPG2, CASP4, LY6G6C, CATSPERT, MAP3K19, TENT5D,
CLEC20A, C16orf95, L1TD1, CAMKMT, CLEC18B, DDHD2, P2RX7, TMPRSS9, OR51B5, EGR2, CFAP276, GIMAP4, IL13, BAAT, TEX55, SNAI2, PHOX2A, CHST5, CSNK2A3, TPM4, NLRC3, TEX29, ETV2, SLC4A1AP, GHRH
